Organism: Homo sapiens
Source: Enrichr library LINCS L1000 Chem Pert
Set type: genes differentially expressed after treatment with a drug or compound
Resource: https://clue.io/

Up-regulated or higher (105):
ACKR3, ADRB2, AGR2, AHNAK2, AKR1C1, AKR1C2, ALDH2, ALDOC, ASAH1, ASMTL, ATP1A2, BCL6, BTG2, CALM1, CD36, CD55, CDKN1A, CDKN1C, CHI3L1, CLU, COL14A1, CTNNAL1, CX3CR1, CYP1B1, DHCR24,
DHCR7, DLK1, DNAJC6, DST, DYRK3, EEF1A2, EGR1, EZR, FABP4, FLRT2, FOS, FTH1, G0S2, GATA3, GEM, H1-2, H2AC6, H2BC12, H2BC12L, H2BC21, H2BC4, H2BC5, H2BC6, H2BC7, H2BC9,
H3C10, HP, IDI1, IER5, INSIG1, JAK1, KIAA0513, LGMN, MAN1A1, MAP1LC3B, MAST2, MFAP3L, MME, MOXD1, MSMO1, MYCBP2, NCK1, NEBL, NEFH, NFIL3, NID2, NPC1, NQO1, OPN3, OSR2,
PAPSS2, PCDH9, PEG10, PHLDA2, PRKAR2B, RARRES1, RHOB, SAT1, SLC12A2, SOD2, SPP1, SQLE, SSBP2, STXBP1, TBC1D9, TCF25, TCL1A, TFAP2A, TFF3, TFRC, TGFBR3, TLE1, TRPS1, TUBB2A, TUBB2B,
TUBB6, UCHL1, UCP2, VLDLR, ZFP36

Down-regulated or lower (77):
- ZNF512B (zinc finger protein 512B)
- COL1A2 (collagen type I alpha 2 chain)
- TMEM176B (transmembrane protein 176B)
- COL4A1 (collagen type IV alpha 1 chain)
- RBPMS (RNA binding protein, mRNA processing factor)
- TRIP6 (thyroid hormone receptor interactor 6)
- GBP2 (guanylate binding protein 2)
- RAB13 (RAB13, member RAS oncogene family)
- APOBEC3B (apolipoprotein B mRNA editing enzyme catalytic subunit 3B)
- SFTPB (surfactant protein B)
- EFS (embryonal Fyn-associated substrate)
- TLR4 (toll like receptor 4)
- PLSCR3 (phospholipid scramblase 3)
- WNT5A (Wnt family member 5A)
- SERPINB2 (serpin family B member 2)
- IGFBP5 (insulin like growth factor binding protein 5)
- MFAP2 (microfibril associated protein 2)
- CXCR4 (C-X-C motif chemokine receptor 4)
- HOXB7 (homeobox B7)
- GUCY1A1 (guanylate cyclase 1 soluble subunit alpha 1)
- IGFBP7 (insulin like growth factor binding protein 7)
- HS3ST1 (heparan sulfate-glucosamine 3-sulfotransferase 1)
- HLA-DMA (major histocompatibility complex, class II, DM alpha)
- CEACAM6 (CEA cell adhesion molecule 6)
- TPM1 (tropomyosin 1)
- GBP1 (guanylate binding protein 1)
- MAGEA3 (MAGE family member A3)
- POSTN (periostin)
- ICAM3 (intercellular adhesion molecule 3)
- DDX21 (DExD-box helicase 21)
- HLA-DPB1 (major histocompatibility complex, class II, DP beta 1)
- SLC27A2 (solute carrier family 27 member 2)
- H1-0 (H1.0 linker histone)
- SORBS3 (sorbin and SH3 domain containing 3)
- TFEC (transcription factor EC)
- HLA-DPA1 (major histocompatibility complex, class II, DP alpha 1)
- PLAC8 (placenta associated 8)
- PLP2 (proteolipid protein 2)
- RNF128 (ring finger protein 128)
- KRT5 (keratin 5)
- HOPX (HOP homeobox)
- SERPING1 (serpin family G member 1)
- CD74 (CD74 molecule)
- KRT6B (keratin 6B)
- CALD1 (caldesmon 1)
- BST2 (bone marrow stromal cell antigen 2)
- CXCL9 (C-X-C motif chemokine ligand 9)
- VCAN (versican)
- SPARC (secreted protein acidic and cysteine rich)
- CHEK2 (checkpoint kinase 2)
- BEX1 (brain expressed X-linked 1)
- PTPRZ1 (protein tyrosine phosphatase receptor type Z1)
- SORBS2 (sorbin and SH3 domain containing 2)
- TMPRSS11E (transmembrane serine protease 11E)
- CXCL11 (C-X-C motif chemokine ligand 11)
- CALML3 (calmodulin like 3)
- PSPH (phosphoserine phosphatase)
- JADE2 (jade family PHD finger 2)
- FST (follistatin)
- PYCR1 (pyrroline-5-carboxylate reductase 1)
- IFITM3 (interferon induced transmembrane protein 3)
- MOK (MOK protein kinase)
- INHBA (inhibin subunit beta A)
- ERBB3 (erb-b2 receptor tyrosine kinase 3)
- SOX11 (SRY-box transcription factor 11)
- DKC1 (dyskerin pseudouridine synthase 1)
- KRT17 (keratin 17)
- COL3A1 (collagen type III alpha 1 chain)
- COL4A2 (collagen type IV alpha 2 chain)
- FBL (fibrillarin rRNA 2'-O-methyltransferase)
- ARHGDIB (Rho GDP dissociation inhibitor beta)
- IFRD2 (interferon related developmental regulator 2)
- FKBP11 (FKBP prolyl isomerase 11)
- ARHGDIA (Rho GDP dissociation inhibitor alpha)
- RARRES2 (retinoic acid receptor responder 2)
- IFITM2 (interferon induced transmembrane protein 2)
- CCNA2 (cyclin A2)

Set: LJP006 A375 24H-BI-2536-0.37
